Organism: Homo sapiens
Source: Enrichr library LINCS L1000 Chem Pert
Set type: genes differentially expressed after treatment with a drug or compound
Resource: https://clue.io/

Up-regulated or higher (28):
- FGA (fibrinogen alpha chain)
- UBQLN2 (ubiquilin 2)
- DCTN5 (dynactin subunit 5)
- FBXL12 (F-box and leucine rich repeat protein 12)
- CCKBR (cholecystokinin B receptor)
- ADCYAP1 (adenylate cyclase activating polypeptide 1)
- CCL18 (C-C motif chemokine ligand 18)
- ARID5B (AT-rich interaction domain 5B)
- XPNPEP1 (X-prolyl aminopeptidase 1)
- DYNC1LI2 (dynein cytoplasmic 1 light intermediate chain 2)
- C11orf71 (chromosome 11 open reading frame 71)
- ADH5 (alcohol dehydrogenase 5 (class III), chi polypeptide)
- CCDC144A (coiled-coil domain containing 144A)
- POU3F2 (POU class 3 homeobox 2)
- C5 (complement C5)
- PRCP (prolylcarboxypeptidase)
- CASKIN2 (CASK interacting protein 2)
- CASP6 (caspase 6)
- PLS1 (plastin 1)
- TRIM13 (tripartite motif containing 13)
- ITGAV (integrin subunit alpha V)
- CYP1A2 (cytochrome P450 family 1 subfamily A member 2)
- IFNA2 (interferon alpha 2)
- GABRA6 (gamma-aminobutyric acid type A receptor subunit alpha6)
- TIPARP (TCDD inducible poly(ADP-ribose) polymerase)
- ATP2B4 (ATPase plasma membrane Ca2+ transporting 4)
- IL16 (interleukin 16)
- DUSP7 (dual specificity phosphatase 7)

Down-regulated or lower (72):
- CD7 (CD7 molecule)
- CDK19 (cyclin dependent kinase 19)
- OPLAH (5-oxoprolinase, ATP-hydrolysing)
- DCP1A (decapping mRNA 1A)
- CDK10 (cyclin dependent kinase 10)
- CCHCR1 (coiled-coil alpha-helical rod protein 1)
- CMAS (cytidine monophosphate N-acetylneuraminic acid synthetase)
- CAPN10 (calpain 10)
- DCTN3 (dynactin subunit 3)
- DTX2 (deltex E3 ubiquitin ligase 2)
- NALF2 (NALCN channel auxiliary factor 2)
- MAPKAPK5 (MAPK activated protein kinase 5)
- ARID4B (AT-rich interaction domain 4B)
- HTR2C (5-hydroxytryptamine receptor 2C)
- ITGB8 (integrin subunit beta 8)
- PIN1 (peptidylprolyl cis/trans isomerase, NIMA-interacting 1)
- LINC00339 (long independently transcribed non-coding RNA 339)
- DDX27 (DEAD-box helicase 27)
- ADM (adrenomedullin)
- PROS1 (protein S)
- XPNPEP2 (X-prolyl aminopeptidase 2)
- RAB11B (RAB11B, member RAS oncogene family)
- COPZ1 (coat protein complex I subunit zeta 1)
- METRN (meteorin, glial cell differentiation regulator)
- FXYD7 (FXYD domain containing ion transport regulator 7)
- KCNK5 (potassium two pore domain channel subfamily K member 5)
- POU4F3 (POU class 4 homeobox 3)
- HS6ST1 (heparan sulfate 6-O-sulfotransferase 1)
- AKAP13 (A-kinase anchoring protein 13)
- CNOT8 (CCR4-NOT transcription complex subunit 8)
- DLEC1 (DLEC1 cilia and flagella associated protein)
- DCPS (decapping enzyme, scavenger)
- ELMO2 (engulfment and cell motility 2)
- HMGCR (3-hydroxy-3-methylglutaryl-CoA reductase)
- IL27RA (interleukin 27 receptor subunit alpha)
- FAM153A (family with sequence similarity 153 member A)
- ATP5MJ (ATP synthase membrane subunit j)
- TPD52L2 (TPD52 like 2)
- ARHGEF18 (Rho/Rac guanine nucleotide exchange factor 18)
- IFNW1 (interferon omega 1)
- ITCH (itchy E3 ubiquitin protein ligase)
- HLTF (helicase like transcription factor)
- ANK2 (ankyrin 2)
- WDR83OS (WD repeat domain 83 opposite strand)
- DNASE1L1 (deoxyribonuclease 1 like 1)
- KBTBD2 (kelch repeat and BTB domain containing 2)
- HTR3A (5-hydroxytryptamine receptor 3A)
- XK (X-linked Kx blood group antigen, Kell and VPS13A binding protein)
- HLF (HLF transcription factor, PAR bZIP family member)
- PWP1 (PWP1 homolog, endonuclein)
- GART (phosphoribosylglycinamide formyltransferase, phosphoribosylglycinamide synthetase, phosphoribosylaminoimidazole synthetase)
- FAM149B1 (family with sequence similarity 149 member B1)
- MRPS16 (mitochondrial ribosomal protein S16)
- HFE (homeostatic iron regulator)
- HDC (histidine decarboxylase)
- CARMIL1 (capping protein regulator and myosin 1 linker 1)
- CASP2 (caspase 2)
- MTCL1 (microtubule crosslinking factor 1)
- NSUN6 (NOP2/Sun RNA methyltransferase 6)
- H2BC8 (H2B clustered histone 8)
- CNOT3 (CCR4-NOT transcription complex subunit 3)
- ABCA5 (ATP binding cassette subfamily A member 5)
- PPIA (peptidylprolyl isomerase A)
- HMOX1 (heme oxygenase 1)
- AP1M2 (adaptor related protein complex 1 subunit mu 2)
- IPO9 (importin 9)
- NR3C1 (nuclear receptor subfamily 3 group C member 1)
- APMAP (adipocyte plasma membrane associated protein)
- SH3BP5 (SH3 domain binding protein 5)
- IFI44L (interferon induced protein 44 like)
- ACTG1 (actin gamma 1)
- CCDC15 (coiled-coil domain containing 15)

Gene set: CPC015 A549 24H-meloxicam sodium-10.0
